Set: 3hr disopyramide
Species: Rattus norvegicus
Database: Enrichr library TG GATES 2020
Set type: genes differentially expressed in rat or human cells and tissues after a compound
Resource: https://toxico.nibiohn.go.jp/english/

Genes (236):
Gas5, Slc6a6, Rtn4ip1, Prkch, Csnk1d, TRIM30E-PS1, Gcnt2, Slc25a29, Cd7, Por, Slc25a33, Inhba, Apobec1, Dicer1, Atosa, Irgm2, Cyp26a1, Baiap2, Lin7a, LOC100912093, Ppargc1b, Mknk2, Dst, Fem1c, Foxo1,
Slc39a14, Klf2, Nr3c2, Ppara, Nr1i2, Pak1, Klhl25, Spic, Pmp22, Sall1, Cmpk2, Hes1, Il1b, Pex11a, Lpin1, Sgk1, Meis1, Slc25a32, LOC102546432, Shld2, Cyp17a1, Asrgl1, Dtx3l, Casp8, Irx3,
Kctd6, Rnf125, Cyp26b1, Paxbp1, Lamc1, Nr5a2, Arl4a, Lilra5, Ivns1abp, Mfsd2a, Actn1, Trim5, C11h21orf91, Fcgr1a, Hivep1, Zeb2, Eps8, Slc25a24, Fyb1, Ppargc1a, Sds, Apbb1ip, Pip4k2a, Tlr4, Tsr1,
Tfrc, Slc25a25, B3gnt2, Epsti1, Rhobtb1, Ldaf1, Bcl6b, Strbp, Dcaf13, Ube2g2, Ell2, Apaf1, Foxp1, Mbnl2, Hnrnpdl, Fkbp5, Gngt2, LOC100912151, Tfec, Ddx21, Hmox1, Clip2, Slc39a10, Polg2, Rnf6,
Cdc37l1, Atl2, ALDR5, Eepd1, Mbp, Ptpn3, Parp14, Tmem268, Rbm5, Dipk1c, Asl, Nod1, Fmo4, Gbp7, Card10, BCL2A1A, Ddx60, Dipk2a, Anks4b, Myo1b, Ganc, Baiap2l1, Herpud1, Nrbp2, Arhgap25,
Cmc1, Chodl, Zfp467, Zfp608, Alox15, Itpr1, Evi2b, Tusc3, Sp140, Bhlhe40, Spring1, Irf6, Hycc2, Tgfb1, Cdyl2, ZFP750, Ccnl2, Wipf1, Adora2b, Spag9, Slc25a15, Got1, Tmem178a, Id2, Ets2,
DYNLT1A, RT1-CE5, Zfp612, Chd7, Slc22a25, Dgkd, Vgll4, Kcnh1, Rarb, Tent4a, Rab11fip5, Ube2b, Oaf, Myorg, Id4, Sbk1, Ildr2, Zkscan1, Palmd, Mcm10, Pde4dip, Slc45a3, Usp2, NAIP3, Pld4,
Pptc7, Trmt61a, Arl4d, Ablim3, Il6r, Sgf29, Trib1, LOC100911033, S1pr2, Ppcs, Mylip, Cd68, Fam13a, Wasl, Adgre1, Filip1l, Ccnt2, Spsb4, Frg1, Syne1, Mapk6, Apol9a, Rtn4rl1, Plcl1, Rassf4,
Rbm39, Azin2, Zfp385b, Onecut2, Fam89a, Clec4m, Mtss1, Tcf7l2, Cd53, Igsf6, Sdc4, Zfp354a, Etv5, Il1a, Fan1, Pla2g12a, Cd83, Svil, Grem2, Cd300c2, Ppm1k, Tsku, Rnf144a, Edem1, Klhl23,
Lcp1, Srsf4, Pkdcc, Zfp788, Plxnc1, Acer2, Rapgef5, Samd9l2, Ankrd33b, LOC102553824, Epb41
